Organism: Homo sapiens
Source: Harmonizome dataset Tahoe Therapeutics Tahoe 100M Perturbation Atlas
Set type: drug perturbation
Association: gene-drug perturbation associations by differential expression of gene following drug perturbation
Measurement: gene expression by RNA-seq

Increased expression (100):
HSP90AB1, DST, ENO1, POTEF, HNRNPA2B1, TMSB4X, MT2A, HSP90AA1, NPM1, EEF2, PKM, CALR, CENPF, ITGB1, KTN1, RPS3, EZR, TXNIP, SLK, RPS12, TPM3, SRRM2, YWHAG, MYH9, TOP2A,
CAPRIN2, LDHA, FTH1, DNAJC5, FMNL2, SLC38A2, SERPINA3, HNRNPA1, BNIP3L, NUP58, GBE1, YBX1, RPL3, MLLT10, SCD, USP9X, SYNCRIP, SET, TPR, RPL17-C18orf32, HNRNPU, YWHAE, RPL26, EEF1A1, SMG1,
PCBP2, PLK2, CANX, SPAG9, CNBP, PPP1R15A, RPL4, CCNL1, RPL41, UACA, MSN, ADAM17, ZNF292, PRRC2C, GOLGA4, HSPA8, PODXL, KCNMA1, OGT, YWHAZ, DOCK11, PGK1, PLEKHA4, MKI67, SERPINE1,
APLP2, YWHAQ, DDIT4, ANKRD36, RPS2, ERRFI1, MACF1, RAD23B, AFF4, HSPD1, NFE2L1, HSPA9, HUWE1, DSCAM, DYNC1H1, RPS18, ARRDC3, LSM14A, PABPC1, RPS6, KMT2C, ZNF148, CBX3, UBA6, CD109

Decreased expression (100):
- GAPDH (glyceraldehyde-3-phosphate dehydrogenase)
- VIM (vimentin)
- TM4SF1 (transmembrane 4 L six family member 1)
- SMURF2 (SMAD specific E3 ubiquitin protein ligase 2)
- TXNRD1 (thioredoxin reductase 1)
- TP63 (tumor protein p63)
- HSPA5 (heat shock protein family A (Hsp70) member 5)
- PSD3 (pleckstrin and Sec7 domain containing 3)
- GCLM (glutamate-cysteine ligase modifier subunit)
- SRGN (serglycin)
- AHNAK (AHNAK nucleoprotein)
- SEMA3A (semaphorin 3A)
- RUNX1 (RUNX family transcription factor 1)
- ACTG1 (actin gamma 1)
- HLA-B (major histocompatibility complex, class I, B)
- LOC112694756 (uncharaterized LOC112694756)
- WARS1 (tryptophanyl-tRNA synthetase 1)
- GNB1 (G protein subunit beta 1)
- TPT1 (tumor protein, translationally-controlled 1)
- CD44 (CD44 molecule (IN blood group))
- GNAS (GNAS complex locus)
- NFAT5 (nuclear factor of activated T cells 5)
- RIGI (RNA sensor RIG-I)
- DLG1 (discs large MAGUK scaffold protein 1)
- IMMP2L (inner mitochondrial membrane peptidase subunit 2)
- RAB7A (RAB7A, member RAS oncogene family)
- ASAP1 (ArfGAP with SH3 domain, ankyrin repeat and PH domain 1)
- ZBTB38 (zinc finger and BTB domain containing 38)
- EHBP1 (EH domain binding protein 1)
- ZMYND8 (zinc finger MYND-type containing 8)
- HMGA1 (high mobility group AT-hook 1)
- NPAS2 (neuronal PAS domain protein 2)
- RPS24 (ribosomal protein S24)
- EGR1 (early growth response 1)
- EMP1 (epithelial membrane protein 1)
- ASAP2 (ArfGAP with SH3 domain, ankyrin repeat and PH domain 2)
- RPS15 (ribosomal protein S15)
- SP100 (SP100 nuclear body protein)
- NFE2L2 (NFE2 like bZIP transcription factor 2)
- SRGAP1 (SLIT-ROBO Rho GTPase activating protein 1)
- ZDHHC14 (zDHHC palmitoyltransferase 14)
- PARP14 (poly(ADP-ribose) polymerase family member 14)
- RASSF8 (Ras association domain family member 8)
- BICD1 (BICD cargo adaptor 1)
- SERPINB9 (serpin family B member 9)
- SDCCAG8 (SHH signaling and ciliogenesis regulator SDCCAG8)
- FBXO11 (F-box protein 11)
- WWTR1 (WW domain containing transcription regulator 1)
- RPL36A (ribosomal protein L36a)
- S100A10 (S100 calcium binding protein A10)
- RPL28 (ribosomal protein L28)
- CAVIN1 (caveolae associated protein 1)
- ARIH1 (ariadne RBR E3 ubiquitin protein ligase 1)
- ANXA2 (annexin A2)
- TRIO (trio Rho guanine nucleotide exchange factor)
- PLSCR1 (phospholipid scramblase 1)
- SIPA1L3 (signal induced proliferation associated 1 like 3)
- CMIP (c-Maf inducing protein)
- EPHA4 (EPH receptor A4)
- DDX60L (DExD/H-box 60 like)
- NPR2 (natriuretic peptide receptor 2)
- PRKRIP1 (PRKR interacting protein 1)
- PTPRF (protein tyrosine phosphatase receptor type F)
- EIF4G3 (eukaryotic translation initiation factor 4 gamma 3)
- KHDRBS1 (KH RNA binding domain containing, signal transduction associated 1)
- ALDH1A3 (aldehyde dehydrogenase 1 family member A3)
- SPRY4 (sprouty RTK signaling antagonist 4)
- AP3B1 (adaptor related protein complex 3 subunit beta 1)
- CADM2 (cell adhesion molecule 2)
- BMERB1 (bMERB domain containing 1)
- PMP22 (peripheral myelin protein 22)
- CRK (CRK proto-oncogene, adaptor protein)
- BRAF (B-Raf proto-oncogene, serine/threonine kinase)
- IARS1 (isoleucyl-tRNA synthetase 1)
- HELZ2 (helicase with zinc finger 2)
- TFPI (tissue factor pathway inhibitor)
- AGPAT3 (1-acylglycerol-3-phosphate O-acyltransferase 3)
- ASH1L (ASH1 like histone lysine methyltransferase)
- IFIH1 (interferon induced with helicase C domain 1)
- MARCHF6 (membrane associated ring-CH-type finger 6)
- TNS3 (tensin 3)
- RPL38 (ribosomal protein L38)
- PATJ (PATJ crumbs cell polarity complex component)
- DDX56 (DEAD-box helicase 56)
- PPP1CC (protein phosphatase 1 catalytic subunit gamma)
- RGS4 (regulator of G protein signaling 4)
- INTS6 (integrator complex subunit 6)
- POLR2A (RNA polymerase II subunit A)
- PARP4 (poly(ADP-ribose) polymerase family member 4)
- PRRC2B (proline rich coiled-coil 2B)
- HLCS (holocarboxylase synthetase)
- CCNI (cyclin I)
- NF1 (neurofibromin 1)
- TAOK1 (TAO kinase 1)
- LRPPRC (leucine rich pentatricopeptide repeat containing)
- LARP4B (La ribonucleoprotein 4B)
- UBE3C (ubiquitin protein ligase E3C)
- ZFR (zinc finger RNA binding protein)
- ANKHD1 (ankyrin repeat and KH domain containing 1)
- SLC25A36 (solute carrier family 25 member 36)

Set: Mozavaptan_MIA PaCa-2
Mozavaptan perturbation in MIA PaCa-2 cell line (Tahoe Therapeutics)
